Organism: Homo sapiens
Source: CM4AI KOLF21J CRISPRi Gene Perturbation Atlas, Harmonizome

Up-regulated genes (258):
ABHD12B, ACBD5, ACCSL, ACRBP, ACTR6, ADAM29, ADH7, ADRA1B, AHR, ANGPTL3, APBB1IP, APOD, APOH, ARF1, ARK2N, ARRDC5, ARSF, ART1, ASCL2, BFSP2, BST2, BTNL2, C16orf86, C1GALT1C1L, C1orf232,
C2CD4A, C2orf66, CABP5, CACNG3, CACNG5, CARD16, CASP14, CASP5, CBY2, CCDC179, CCDC42, CCDC87, CCR3, CD22, CD38, CD5, CDKN2A, CENATAC, CES4A, CFAP157, CFAP44, CFHR3, CFP, CHMP5, CHRDL2,
CIMIP2A, CLEC14A, CLEC18A, CNTN3, COL15A1, CORO6, CPSF4L, CRX, CSAG1, CSF3R, CTCFL, CTRB1, CX3CL1, CXCR3, DCAF4L1, DDC, DERL1, DHRS2, DISP2, DMRT1, DMRT3, DND1, DUSP29, DYNLT2B, EEF1AKMT2,
EFCAB3, EMCN, EOMES, FAM131C, FAM216B, FCN1, FLT3LG, FMOD, FOXA2, FOXC2, GALNT5, GATD3, GCC2, GFRA3, GHDC, GJD2, GLOD5, GMPR, GPR119, GPR12, GPR158, GPR61, GZMM, H3C3, HBA1,
HEMGN, HHEX, HMBS, HOXB1, HTR4, IGIP, IL27, ILF3, ITGA10, ITGA8, ITGB2, JAK2, KCNA1, KCNC3, KCNE1, KCNN4, KLHL2, KLHL33, KYAT3, LARP7, LCT, LDLRAP1, LGALS1, LGALS12, LHFPL7,
LONRF3, LPO, LRIT3, LRRC10B, LRRC37A, LRTM3, LY6L, MAGEA4, MAML1, MAP3K2, MC5R, MCF2L2, MED22, MED28, MICOS13, MINAR2, MIP, MMP10, MORN2, MORN5, MS4A4E, MSLN, MYO1A, MYOT, NCKAP5L,
NDFIP1, NDUFA7, NETO2, NMD3, NPPB, NPR3, NR5A1, NRARP, NXPE4, NXPH3, OR2L2, OR52A5, OSGIN1, P2RY4, P2RY6, P2RY8, PALMD, PAOX, PARVA, PCDHB1, PCDHB9, PCSK5, PDK4, PDP1, PGA5,
PGK1, PHB2, PHLDB3, PHTF2, PIK3C2G, PIWIL1, PLAUR, PLD2, PLPP4, POMP, PPFIBP1, PPP1R16A, PPP1R3A, PRSS55, PSCA, PTCD2, RLN3, RNASE9, ROBO2, RPL23A, RPS20, RPS21, RPS26, RSAD2, RSPO3,
RTN4RL1, S100A5, SCN3B, SDSL, SERINC4, SERPINE3, SIRPB1, SIRT7, SLC17A3, SLC2A4, SLC2A5, SLC35G5, SMPD1, SMYD1, SOX3, SOX5, SP6, SPATA16, SPINT3, SPMIP10, SRD5A2, SSC4D, SSU72, SYNE3, TBC1D3I,
TBC1D3L, TBXA2R, TDRD9, TGM3, TIMD4, TM4SF1, TMEM168, TMEM192, TMEM237, TMEM52B, TMEM86A, TMPPE, TMSB10, TMX4, TRIM17, TSEN15, TSEN54, TSPAN1, TTLL8, TUBA3E, TUSC2, UBL5, UBQLNL, UBR3, UTS2,
VAMP2, VAX2, VNN2, VSIR, WDR33, ZMAT2, ZNF791, ZSWIM2

Silenced gene: FZD9
